# CPC006 PC3 24H-losartan potassium-160.0

Organism: Homo sapiens
Source: Enrichr library LINCS L1000 Chem Pert
Set type: genes differentially expressed after treatment with a drug or compound
Resource: https://clue.io/

Up-regulated or higher (23):
ACAA2, ADH5, APOA1, APOE, ATF1, BMP3, CFAP298, CSNK1A1, DIPK2B, DNASE1L1, ERG28, GAS2, HEBP1, HLF, HLTF, INPP5B, KIRREL1, NFATC3, NRF1, PTK2B, SMNDC1, XK, ZNF451

Down-regulated or lower (11):
ALDH4A1, AP3S2, BHLHE40, CALU, CAPN10, CASP10, CASP6, DENR, HTATSF1, MAPKAPK2, RECK
